BRD-K84879982
Homo sapiens, Harmonizome dataset LINCS L1000 CMAP Chemical Perturbation Consensus Signatures

Set type: small molecule perturbation
Association: gene-small molecule associations by differential expression of gene following small molecule perturbation
Measurement: gene expression by L1000 assay

Increased expression (92):
PHKG2, MC2R, ZNF205-AS1, CA1, CEP57, FUT2, FXYD3, TTC19, DNTTIP2, CLCA4, OR7A10, ZNF75D, PCMTD2, SLC7A4, STEAP4, KLF4, CASK, MAGEC2, CASP5, ZNF835, ZNF41, MOSPD2, KRT84, VIPR1, PID1,
SLC26A2, VILL, A4GNT, PITPNM3, ZNF816, PRDX2, GRM6, MAML3, POU4F2, YWHAE, TAAR2, ARHGEF26, PELI1, TMSB15A, VEGFD, ZNF814, ABCA8, EIF3F, KRT34, IFNA16, PTGDR, TFAP2C, SLC25A20, B3GALT5, PIGL,
TIAM2, RHD, OVOL2, SCGB2A1, LINC00667, GCKR, ZNF528, FARP2, XYLT1, NDUFAF1, IFNA8, NLGN4X, DHRS7, IFNW1, NAT2, VIP, SCRN3, PCGF3, OR3A1, OR7E24, CCDC177, RPL14, GPA33, CA5B, GUCY2C,
UGT2B17, TRIM66, OR1A2, FFAR2, DUSP7, ZMYND8, TRIM10, ROPN1B, HSP90AA1, IL12RB2, EHF, THYN1, SCNN1B, CYSLTR1, LILRP2, BLK, ATP10B

Decreased expression (64):
ABCF1, RUVBL1, SHB, SLC27A3, TGFB3, CDC42, DSCAM, KIF2C, NR2F1, SEMA6C, CTRC, GNA12, SPRED2, COL4A5, MPDZ, TIE1, PPAT, BIRC7, FXYD2, HNRNPUL2, CDH16, RAB3IL1, NKX6-1, MEIS2, CLCN1,
KLHL9, NOCT, KCNJ8, FBXO11, SYNCRIP, HTR5A, EPCIP, SLC66A1, CD44, SLC7A9, RHOBTB1, INO80D, UBA5, WASHC4, FJX1, ANKRD27, FABP3, PLD3, SHTN1, SPAG8, EFR3A, ASB7, PEPD, EPM2A, SLC6A12,
MTARC2, INPP5J, MICA, TP53TG5, MYF6, PCBD1, TRH, COG7, SYNGR3, METTL1, CPNE7, CLDN9, HS2ST1, PAX6
